Set: BCB000038-7520
Species: Homo sapiens
Database: Harmonizome dataset CMAP Signatures of Differentially Expressed Genes for Small Molecules
Set type: small molecule perturbation
Association: gene-small molecule associations by differential expression of gene following small molecule perturbation
Measurement: gene expression by microarray

Increased expression (97):
ABCB9, ACOX3, ADCY1, ALDH4A1, AP5Z1, APBB1, APBB3, APPBP2, ARHGEF16, ASAP3, ASF1A, ATAT1, ATP8B1, ATP9A, AURKA, BAIAP2, BBIP1, BNIP1, CA9, CALD1, CALML4, CD24, CDC14B, CDK3, CDKN1C,
CFAP410, CGREF1, COL5A1, CORO1A, CSF1, CSNK1E, CYLC1, DAPK3, DCTN1, DDR1-DT, DGCR8, DMTN, DOK4, DPF1, DTX2P1-UPK3BP1-PMS2P11, EIF3M, EPHB2, ERN2, FRMD4A, GPR137, GSK3A, HDLBP, HLX, HPS1, IRF2BP1,
KAT8, KMT5A, LMNA, LRRC61, MACF1, MAPK12, MED18, MED22, MED25, MOB3B, MTCL2, MUC3A, MXD3, MYL5, NCS1, NKX3-2, NT5M, OVGP1, OVOL2, PADI1, PARP3, PPARD, PRSS8, PTPRU, RAB3A,
RNF126P1, SCLY, SCN1B, SKIL, SLC20A2, SNX13, SOD2, SYNGR4, TMEM8B, TRIM2, TRIM3, TRIO, UBE2J1, VAMP1, VPS13B, WNT10B, YIPF4, ZNF552, ZNF768, ZNF770, ZNF79, ZNF862

Decreased expression (99):
ACADSB, ADAM15, ANKFY1, ASH1L, B3GNT3, BIRC3, CABYR, CASZ1, CD5, CDIP1, CDKN2D, CEMIP, CFAP44, CHRNA10, CHRNA5, CNTFR, CNTNAP3B, CPNE7, CXCL2, CYSLTR2, DDN, DISC1, DPY19L1P1, EML4, FBXL7,
FFAR3, FLJ11710, GABRA2, GARNL3, GCM1, GMEB1, GNG4, GOLGA2P5, GPR19, GPR39, GSTCD, GTF2I, H3C3, IFI44L, IFIT2, IQCC, KBTBD4, KCNC2, KDM4D, KIF13B, KPNA5, LMTK2, LOC100287590, LRIG2, MAB21L4,
MAGEF1, MAGI1, MAP2K1, MAP4K2, MBTPS2, MCTP1, MORN1, MOXD1, NAA80, NEUROD4, NGF, NMD3, NPTX1, OLFML2B, OR7E156P, PACC1, PCDHA9, PCDHB13, PGPEP1, PID1, PIK3R5, PIM2, PNRC1, PROC, PRSS53,
QPCT, QPCTL, RBM23, RNF122, RNF170, SAG, SARS2, SCNN1B, SECISBP2, SLC35A5, ST6GALNAC2, TBC1D22B, TINAGL1, TMEM230, TRAF6, TSNAXIP1, TUBA3C, TULP4, VHL, ZFP36, ZNF516, ZNF665, ZNF668, ZNF778
